INHBE
Homo sapiens, CM4AI KOLF21J CRISPRi Gene Perturbation Atlas, Harmonizome

Up-regulated genes (246):
LENEP, WNT9B, SLC26A3, USP26, LEKR1, TMEM223, PCDHGA12, GNGT2, CISH, DTWD1, CCR9, LTC4S, DCAF4L1, HAVCR1, ACOT13, SYNPO2L, ALDH3B2, OAZ3, LRP2, ASB12, LRRC75A, ARSF, PRSS55, RPL24, RPS6KA5,
CRY2, KNG1, NUBP2, RGS21, SORL1, ANP32E, ZNF521, MSLN, RTCA, POLD3, DMRTB1, RPS20, CFAP54, IPO4, HPCA, ZIC4, FPR2, ADNP, NRARP, KIAA1328, RAB33B, TBPL2, SLC6A12, PDGFC, GTSF1,
APOF, NLRP9, CD200R1L, SLC22A6, NPIPB7, TEX13D, ZMYND15, EPOR, CLEC5A, MTFR1, MS4A5, SQSTM1, HIGD2B, POPDC2, PLLP, IL12RB1, C2orf66, GLDC, NXPE1, SUCLA2, STMND1, ZNF705A, C7orf57, GMFG, PTPRH,
PRKG1, SLC6A1, ACKR2, CNTNAP3C, FOXL1, C3orf22, A2ML1, H2BC6, ABHD11, LY6E, MTHFSD, NT5C1B, C1orf146, ITFG1, CRYAB, P2RX2, TAS2R1, ZFAND1, NDUFB11, SLC25A2, MYO1G, NR0B1, COXFA4L3, OR10G3, IRX3,
RGS8, IL21R, B3GNT9, GAB1, ZNF772, CHP2, PIWIL3, PLAAT4, TMEM179, LHFPL2, FUT6, CCDC17, GAL3ST2, C2CD2L, LRRC43, LGALS2, GCM1, MLF2, ZNF362, FOLR1, FRK, MAML1, TBX20, ETFBKMT, ROPN1L,
CAMK2A, DCAF12L2, DNAJB13, ECD, FMO1, TNFRSF9, CAPN14, LEF1, REC114, GPX6, DKK2, PLEKHG7, GOLGA8R, GRM6, SMIM5, LGALS12, RSRC1, SLC2A2, DCAF11, VWA3B, TOLLIP, LAMB3, ACER1, FYB1, CDC16,
DENND1A, ANKRD34A, RABGAP1L, CPN2, LRRC46, SAA4, KRTCAP2, SPDYE11, TMIGD3, LBHD2, DNASE1L2, LIAT1, ZNF454, CDYL, CYP27B1, NPIPB5, BTBD16, GOLGA8S, OR13A1, CUL4B, GGN, TP53AIP1, PEAR1, TIMD4, OR2AG1,
CHRD, WAS, PTGDR, KMT2C, PKHD1, GOPC, USP43, UBE2D2, PCDH8, CLEC7A, SLCO1C1, LTF, GYPB, SCLT1, NMBR, HTR3C, TERF2, TMEM127, CEACAM8, TINCR, TUBAL3, KCNRG, TMIGD2, MC5R, RPL3L,
TRPM5, EPB41L4B, NPIPA8, GH2, AVP, PLA2G4D, NCOA4, KIAA1755, NCR3, SPMAP2L, GABRR3, SIM1, DDC, DRD2, COXFA4L2, CEP295NL, ARHGAP40, UGT8, BMP2, PPFIA1, IL31RA, NLRP8, ST6GALNAC1, PLVAP, CFHR5,
OR56B2, CEP152, UCN, TAF9B, ZSCAN25, DHH, TAL2, IL1R1, GLIS1, PACSIN1, ACKR1, IMMP2L, HCRTR2, AIPL1, TCEA3, RRAD, MYOM2, OTOF, WNT7B, GP5, WFDC1
